Organism: Homo sapiens
Source: Enrichr library Old CMAP
Set type: genes differentially expressed after treatment with a drug or compound
Resource: http://www.broadinstitute.org/cmap/

Up-regulated or higher (100):
- SEC24D (SEC24 homolog D, COPII component)
- DNAJC12 (DnaJ heat shock protein family (Hsp40) member C12)
- SIK1 (salt inducible kinase 1)
- IRF1 (interferon regulatory factor 1)
- DDIT3 (DNA damage inducible transcript 3)
- SLC1A4 (solute carrier family 1 member 4)
- CASP3 (caspase 3)
- RAD9A (RAD9 checkpoint clamp component A)
- ARID4A (AT-rich interaction domain 4A)
- PMAIP1 (phorbol-12-myristate-13-acetate-induced protein 1)
- SLC7A11 (solute carrier family 7 member 11)
- MARF1 (meiosis regulator and mRNA stability factor 1)
- OASL (2'-5'-oligoadenylate synthetase like)
- TES (testin LIM domain protein)
- TNFRSF10B (TNF receptor superfamily member 10b)
- MKNK2 (MAPK interacting serine/threonine kinase 2)
- ARFGAP3 (ARF GTPase activating protein 3)
- STX5 (syntaxin 5)
- HSPA13 (heat shock protein family A (Hsp70) member 13)
- DDIT4 (DNA damage inducible transcript 4)
- ARMCX3 (armadillo repeat containing X-linked 3)
- ETS2 (ETS proto-oncogene 2, transcription factor)
- DNAJC6 (DnaJ heat shock protein family (Hsp40) member C6)
- BHLHE40 (basic helix-loop-helix family member e40)
- NFIL3 (nuclear factor, interleukin 3 regulated)
- PPM1E (protein phosphatase, Mg2+/Mn2+ dependent 1E)
- TRIB1 (tribbles pseudokinase 1)
- HYOU1 (hypoxia up-regulated 1)
- RCAN1 (regulator of calcineurin 1)
- FNDC3B (fibronectin type III domain containing 3B)
- MID1IP1 (MID1 interacting protein 1)
- GADD45B (growth arrest and DNA damage inducible beta)
- TNFAIP3 (TNF alpha induced protein 3)
- GLRX (glutaredoxin)
- KDM6B (lysine demethylase 6B)
- TGDS (TDP-glucose 4,6-dehydratase)
- TSPYL2 (TSPY like 2)
- JUN (Jun proto-oncogene, AP-1 transcription factor subunit)
- HERPUD1 (homocysteine inducible ER protein with ubiquitin like domain 1)
- FKBP14 (FKBP prolyl isomerase 14)
- WIPI1 (WD repeat domain, phosphoinositide interacting 1)
- RASSF1 (Ras association domain family member 1)
- MT1X (metallothionein 1X)
- KLF6 (KLF transcription factor 6)
- MED8 (mediator complex subunit 8)
- CD55 (CD55 molecule (Cromer blood group))
- MGAT2 (alpha-1,6-mannosyl-glycoprotein 2-beta-N-acetylglucosaminyltransferase)
- DNAJB9 (DnaJ heat shock protein family (Hsp40) member B9)
- HBP1 (HMG-box transcription factor 1)
- NFKBIA (NFKB inhibitor alpha)
- EIF2AK3 (eukaryotic translation initiation factor 2 alpha kinase 3)
- AHI1 (Abelson helper integration site 1)
- SLC2A10 (solute carrier family 2 member 10)
- FLJ42627 (uncharacterized LOC645644)
- EGR1 (early growth response 1)
- GOLPH3L (golgi phosphoprotein 3 like)
- NFKB2 (nuclear factor kappa B subunit 2)
- GADD45A (growth arrest and DNA damage inducible alpha)
- MNT (MAX network transcriptional repressor)
- ASNS (asparagine synthetase (glutamine-hydrolyzing))
- PDCD4 (programmed cell death 4)
- CHAC1 (ChaC glutathione specific gamma-glutamylcyclotransferase 1)
- TUFT1 (tuftelin 1)
- H2AC6 (H2A clustered histone 6)
- CELSR3 (cadherin EGF LAG seven-pass G-type receptor 3)
- TRIM2 (tripartite motif containing 2)
- PIGA (phosphatidylinositol glycan anchor biosynthesis class A)
- FICD (FIC domain protein adenylyltransferase)
- VEGFA (vascular endothelial growth factor A)
- KLF10 (KLF transcription factor 10)
- ATF3 (activating transcription factor 3)
- MBNL2 (muscleblind like splicing regulator 2)
- BNIP3L (BCL2 interacting protein 3 like)
- TMEM39A (transmembrane protein 39A)
- IRS2 (insulin receptor substrate 2)
- PGM3 (phosphoglucomutase 3)
- UFM1 (ubiquitin fold modifier 1)
- SEC22A (SEC22 homolog A, vesicle trafficking protein)
- CEBPB (CCAAT enhancer binding protein beta)
- ELF3 (E74 like ETS transcription factor 3)
- ID2 (inhibitor of DNA binding 2)
- ACOT8 (acyl-CoA thioesterase 8)
- TSC22D3 (TSC22 domain family member 3)
- AMOTL2 (angiomotin like 2)
- SDF2L1 (stromal cell derived factor 2 like 1)
- EFNA1 (ephrin A1)
- SEC31A (SEC31 homolog A, COPII component)
- TMEM231 (transmembrane protein 231)
- SIKE1 (suppressor of IKBKE 1)
- CREB3L2 (cAMP responsive element binding protein 3 like 2)
- CSGALNACT2 (chondroitin sulfate N-acetylgalactosaminyltransferase 2)
- JRKL (JRK like)
- ARMCX1 (armadillo repeat containing X-linked 1)
- CCPG1 (cell cycle progression 1)
- H2AC11 (H2A clustered histone 11)
- SLC35D2 (solute carrier family 35 member D2)
- FAM114A2 (family with sequence similarity 114 member A2)
- KIAA0513 (KIAA0513)
- MANF (mesencephalic astrocyte derived neurotrophic factor)
- PJA2 (praja ring finger ubiquitin ligase 2)

Down-regulated or lower (100):
ANKFY1, EXOSC10, TMEM177, ATAD5, ABCC6, PKIA, NPY1R, SH3GL1, DHX32, PTPN9, ACIN1, ZFTA, ASPM, TWSG1, GATB, NDUFAF4, HSPA2, ADGRA3, MFHAS1, TMEM168, FLJ34077, CPAP, SALL2, KLK6, THAP4,
GABPA, PSMB7, NDUFA9, LOC100288413, DKK1, MYD88, DIP2C, BPHL, ZNF84, IL10RB, HP1BP3, ZNF253, UTP20, FJX1, GTF2I, LOC100133109, PP14571, FOXC1, KPTN, SLC39A1, CHPT1, DNA2, CUL1, LSM2, PMPCA,
BIK, SRSF6, CLDN9, COCH, HLA-DRB1, PGCKA1, PLAC8, BRINP3, FAM32A, SPC25, RAN, DCAF6, PARPBP, ZNF692, ATAD3A, MAVS, AOPEP, TRAPPC2, SPANXC, GPR19, TNFRSF12A, IL17RB, DNAJA1, ZFYVE16, ZNF124,
PUDP, RHOBTB1, IGSF3, GLA, METTL8, FABP5, RARS1, GMNN, NDC1, CENPE, FASTKD1, C11ORF48, WDR46, MRPL17, CCNE2, CTPS1, PHF10, GJA1, IMMT, NAP1L4, SYNJ2BP, ZMYM3, ZNF232, MCM10, NAT1

Gene set: tyrphostin AG-1478-1141
